Organism: Homo sapiens
Source: Harmonizome dataset Carcinogenome Chemical Perturbation Carcinogenicity Signatures
Set type: small molecule perturbation
Association: gene-small molecule perturbation associations by differential expression of gene following small molecule perturbation
Measurement: gene expression by L1000 assay

Increased expression (1000):
HMOX1, TXNRD1, GLRX, NUCB2, ABHD4, DNAJB2, LRP10, SQSTM1, MLLT11, POLD4, PCK2, CTSL, STXBP1, ALAS1, RBKS, WIF1, CCDC92, RAP1GAP, MINDY1, SERPINE1, FHL2, MVP, CDPF1, CNPY3, GPC1,
AARS1, DENND2D, GSTZ1, CHIC2, CALCOCO1, CASP2, STX4, GTPBP2, OXSR1, PHGDH, IER3, SLC67A1, PGPEP1, ARHGEF2, P4HA2, PSMD2, GDI1, DUSP4, TICAM1, SNCA, SPAG4, GABARAPL1, COPG1, STXBP2, GFPT1,
MSX2, TMEM40, ANO10, TRIM16, CARS1, WFS1, DUSP14, SKIC2, PPP1R13B, CDIPT, PRSS8, VPS37C, ABCG1, PDLIM1, GARS1, SLC2A6, ZNF358, CD55, OSGIN1, LOC114841035, CYP2W1, ATOSB, TIMP2, KDM6B, WIPI1,
MUC13, CSRNP2, TSKU, BSDC1, SIL1, TERF2IP, KEAP1, SCCPDH, MYH9, BIRC7, TUFT1, MISP, TM9SF2, CACFD1, TMEM59, FYN, SLC35F6, MAP1B, GNL1, AMOTL2, SULT1A2, BNIP3L, IFI6, IQSEC2, CUL7,
FAM114A1, KLHL27, P3H1, CYP4F11, OSBPL2, MKNK1, TRIB3, ATF3, UBQLN2, INPPL1, AICDA, ALOXE3, BHLHE40, PPCS, VAT1, SEC22B, DDX10, MANF, NOCT, NCF2, SLC7A11, MAFG, ZMPSTE24, MNT, SLC2A1,
CHAC1, DHRS7, MAGED2, CLIP4, TUT1, SLC50A1, SPSB1, MMP24OS, STAT2, IP6K2, AVPI1, TM4SF20, STRN3, TDP2, SSR3, CST4, AMN, ASNS, CCPG1, NFE2L1, PYCR1, PLD2, ST6GALNAC2, NQO1, GBA1,
ABCC1, PPP2R5B, SCAND1, WDR44, TSG101, DEGS1, PTPRS, POPDC3, TMEM41B, PDGFA, PPP1R11, DHX32, TMEM53, PTP4A3, CNPY4, HSD17B14, LOC128125814, STT3A, MAP1LC3B, PSEN2, GRAP2, FEM1C, TES, NIT1, GPR137B,
TM9SF3, STAP2, LOC127933115, PLSCR3, BDKRB2, ARMCX3, SDK2, IGF2R, NRIP2, CERS4, RAB11FIP5, NAGK, ADAM17, SLC12A8, EIF4G3, RTN4, SPSB3, PI4K2A, GDPD5, KDM4A, RHOF, SDCBP, GOLGB1, PERP, NDEL1,
ZNF91, EDEM1, WDTC1, FBN2, BLVRB, COPB1, CASP7, PAOX, ZBTB22, ITPRID2, CLCN7, BCAP31, KCNG2, FBLN2, KIFAP3, SLC16A6, SARAF, TNFAIP1, ST3GAL1, MINDY3, GPC4, NBEAL2, LPO, TCEA2, SYNRG,
TP53BP2, HAMP, CEBPE, CLTC, GSDMB, EVX1, TBX3, CD63, ACOT13, PLAUR, STK38, TRIB1, CANT1, SLC9A5, CAMTA2, FGF4, PDCD1LG2, EPHX1, BEST1, UNC5B, RAB4B, SBDS, CYB5R3, VAV3, HAGH,
DBN1, POLH, RNF103, SEMA3B, ARSA, REXO2, ADRA2B, ZRSR2, PRAF2, DSPP, STC2, TPM1, BCAS1, DDX27, DCSTAMP, UGDH, LARP6, GTF3C1, FOLH1, HECTD3, SEMA5A, YIPF3, IL1B, ATP1B1, SEPTIN5,
RABEP2, FETUB, RUSC2, AOAH, MOSPD1, TRIM45, ATF4, IL22RA1, ELAVL3, SLC7A7, TNFRSF1A, CEPT1, MACO1, VEGFC, STAMBP, ACADVL, USP47, WSB1, RHOC, TM6SF1, WLS, DDRGK1, SARS1, TNFSF15, ASAP2,
ULK1, RING1, CES1, ADAMTS5, SELENBP1, ORAI3, OR10H1, FAM50A, PHLDA3, PRSS23, PHF21A, NUPR1, LY6G6C, SLC35B1, KLK1, DAB2, HYOU1, KIF3B, HBEGF, ENPP4, CTSA, P4HA1, VEZT, CHPF2, FICD,
RALB, PODNL1, NALF2, NR5A1, BEGAIN, CLDN9, UNC13A, SPINT1, CYB5R2, TMEM184C, INF2, VSIG2, STK10, LYPD3, HGSNAT, HDLBP, TMEM184B, ABCC10, CLDND1, MAPK3, DNAJB9, NXPH4, SHBG, SMR3B, MFAP2,
ANKRD11, BCAR3, MAPRE3, ATG4A, APOBEC3F, CST5, CRELD1, HYI, TRPV6, HYAL4, PRRG1, APOL2, KRT8, TP53I3, CYP27B1, TPP2, CPLANE2, SHC1, LRIG2, WDR13, SLC30A3, LMTK1, PLEK, PGAP3, WBP1L,
DOCK5, DLX5, GNLY, BCL2L13, CEBPG, CTF1, SLC17A5, FGF9, CDK5RAP3, FABP2, SEPHS2, GSTA1, IDUA, ARHGEF18, INPP5J, IST1, MLPH, SMR3A, ALX3, SLC3A2, LONP1, TNFRSF12A, RNF170, FBXO2, SPATA2L,
SUGP1, PLXND1, OSTF1, GPX2, ARL8B, G0S2, COLQ, RABAC1, IL21R, PRR13, TANC2, SERPINB8, FUT5, N4BP3, NCR3, HSD3B2, MED8, ARHGAP29, AKR1C1, EIF2S3, ZNF205, DMXL1, CDCP1, CABYR, NDRG1,
TM7SF2, LMBR1L, KLRF1, KIRREL1, INHBE, GDPD3, WARS1, PCYT1B, CARD14, NPPA, IDS, CA6, SLCO3A1, POMT2, UBXN4, ADAMTS12, PRSS3, MRC2, SLC31A1, DNAAF11, OPTN, SCT, HSPB3, DKK3, SIN3B,
MDM4, HSPA5, ADAP2, CST1, CEMIP2, ADGRD2, FLVCR2, DOHH, FRMD4B, YIPF4, PROZ, TP53TG5, DMBT1, TBC1D19, KRT83, FABP3, C2CD2, GCC1, MYH14, B4GALT7, NGB, NECAP1, DDA1, OR10H3, AGO4,
CCDC30, ZNF611, GRB7, PLEKHG6, COL8A2, PRDM4, UBTD1, CLSTN3, TRIM8, RELB, ATP8B1, MICAL1, PSG2, ACBD3, GGA1, LOC124906280, PHLDA2, ZNF536, PYGB, CST2, RRAGC, SUCO, RHBDF1, POMGNT1, TRADD,
HEMK1, OTUB2, B3GALT4, BCORL1, SLC6A9, WNT7A, LY6G6F-LY6G6D, PALLD, YIPF2, MORN1, RNF122, ABCB6, OGA, ERN2, ITGAM, VPS8, SHARPIN, MEP1A, ANKRD40, BCAS4, AADAC, ADAMTSL4, JUN, MARCHF2, PBXIP1,
DNAH2, RHOQ, LTB, VPS9D1, GALNS, CRX, ATP9A, DOK1, ORMDL2, MAF, GBE1, KLF11, BPHL, IFRD1, F7, AP1G1, HHIPL2, EMC3, DOCK3, ULBP1, GNB3, WNT11, RAP1B, DNASE1L1, SYNGAP1,
RNF125, METTL25B, TCP11L1, AOC2, NR1I3, GMPPA, USP9X, SNPH, SDF2, SLC20A1, ARL4D, RIOK3, OSTM1, DYNC1I1, CASZ1, RND3, GPATCH2L, SMIM10L1, SLC9A1, OXCT2, GCLM, HCN2, FGF12, SOX9, XPOT,
JUP, ARVCF, AKAP8L, ZNF768, CES2, ROGDI, HEG1, ZNF821, CYP2C19, CYP2B6, COPB2, ZNF688, PTCRA, SEMA3C, OCEL1, SLC36A1, AQP7, OS9, TRAFD1, FAF2, ITGB5, LDOC1, PRSS22, TMEM45A, ARHGEF5,
DLX6, PSG5, FSTL1, HIF1A, EFCAB6, NPC1, MMP15, GPD1, YPEL5, GPR37L1, PBLD, COL21A1, SYNPO2, HOOK3, SLC13A4, PLCB1, PCGF3, PDXDC1, HSF2BP, STX5, ENTPD2, STXBP5L, MBTD1, CSNK1E, SLC7A10,
ATPAF2, P4HB, CHRNE, GABARAP, ZNF446, SSTR5, CAB39L, TFF3, ZNRF4, IL1RAPL1, ALS2CL, PSEN1, SFRP5, CDHR2, SEMA3E, P3H3, COL9A2, RBCK1, ABCA2, KRT33B, ACOX1, MYO1E, CX3CR1, SLC49A3, PSG4,
AKR1C3, SLC75A1, MACF1, TCP10L, CALU, ZNF750, SLC20A2, CLIC5, RNF187, AOC1, HAUS2, CDA, SLC25A20, ZC4H2, NIBAN1, KIAA0319L, GCNT3, SLC12A2, PLAAT3, MED18, MAPK8IP1, GIGYF2, SLC38A1, TMEM140, HNRNPH1,
TNFAIP8L2-SCNM1, NDRG4, TAOK1, SERTAD3, PLAU, LSR, TAPT1, CYP4F3, CDC34, INO80B, LRCH3, ISG20, SOX4, C2CD3, ALAS2, HERPUD1, PPME1, CATSPERB, SPAG8, DEF6, TECPR2, ABCC2, ABCA5, WNT5B, TRIM33,
SLC35E1, THRAP3, HAO2, DERL1, AKAP17A, MALT1, TMEM74B, CDSN, CADM1, CALCOCO2, RNF39, COPZ2, NRCAM, TMPRSS5, EFS, UBR4, SDC4, CALML3, SLC2A11, STX12, GALC, KIR2DS4, LGI2, YEATS2, LOC100652777,
MKNK2, HIVEP1, OFD1, DVL1, TMEM39A, TSPAN15, THBS3, ZMIZ1, KCND1, KCTD5, SLC2A14, IZUMO4, CCR9, COL5A1, COL17A1, INSR, RAI14, EMC7, EPHA2, MEGF8, MCUR1, PTGDR2, PTPN6, PLA2G4B, GPT,
TTC17, LMAN1L, ATMIN, MMAB, RB1CC1, RPS6KA6, IL25, PFKFB4, ADAM23, SLC35E3, RUNDC3A, SH3GLB1, LAPTM4A, ARPIN-AP3S2, GSDME, TAF13, P2RX3, TMBIM6, TCF15, LOC124907837, KRT3, VRTN, KCNK1, NPFFR1, CIRSR,
CATSPERH, DIP2A, TRIM13, RNFT1, MINAR1, CYP27A1, PLEKHO2, ZNF665, CYP19A1, PEX16, ACP2, TMCC1, VPS13B, CD244, EFNA1, PCDHA9, DDAH2, ADAMTS9, GDAP1L1, TMBIM1, ADAMTS6, MOSPD2, IFT54, FASLG, GRIN2C,
SMIM5, VNN2, MARS1, DNALI1, HIF1AN, ACTL7B, TALDO1, KLHDC2, HSPA1B, UBE2H, PLEKHG3, SPTBN5, ABCA7, MYF5, TRAK2, DNASE2, RGL2, ENO2, GPRC5A, IFNAR1, AGR2, PFKFB3, FECH, TSHB, P2RX4,
RAB33A, CYP11B2, CBARP, PTHLH, GP9, PLEKHA5, VPS53, CACNA2D2, PEX19, GLTP, RHCE, FGF20, TMEM94, ATP1B3, IL23A, PLCG2, MAP3K7CL, TRIM62, ANGPTL4, CSAD, RALA, STIMATE, TPMT, SLC2A3, RNF10,
PLPP2, ZNF160, DNAI4, CES3, TOM1, SMCO4, IDH1, CRYBG2, GID4, NEBL, KIF3C, CYP26A1, GJC2, INPP5K, EPPK1, ULBP2, CCND3, CMKLR2, PRH1, PLK3, ABCC3, MSI1, TRPA1, CLUL1, APBB3,
SLC29A3, MMUT, ITGAV, MANBA, SPIN2A, GRK3, ATP6V0E1, DUSP8, SERINC5, TMCC2, TPST2, ACKR3, LHPP, ARID5A, HMGCR, FGFR1, KIF13B, DYNLT3, CCL5, ECM1, TRIM2, SCNN1A, TNFSF9, USP6NL, ALDH2,
TBC1D8B, SLC1A7, EBI3, CLBA1, KCNJ2, NVL, CAVIN3, RAB1A, TBL2, HOXA3, TGFA, MILR1, TBL1X, ERV3-1-ZNF117, MAP4K4, SPI1, PRAMEF10, DLGAP4, SS18L1, FKBP6, CLIP1, GNAI2, CYSLTR2, GABRD, ETHE1,
SLC26A1, HLCS, GNG5, ADAM2, ITGA2, APH1B, MOCS1, VEGFA, DCUN1D2, IFI27, PHF13, IQSEC3, PHF7, BRINP1, DIO3, THRB, SFXN3, ARHGEF40, KCTD17, PZP, BCL2L1, PSORS1C1, GSTT4, COL7A1, SSPN,
CCR6, ADGRG1, LAMB3, TMEM63A, PACSIN1, HCCS, AQP9, RASGRP3, TARS1, PHF20L1, ARG2, LITAF, EXD3, SNAP23, GHRH, ZC3H12A, ARHGAP25, FN1, LIN37, SLC31A2, CPT2, LRRC36, ALPK1, PPP1R9A, LGALS8,
NINL, DNAJC6, IGHMBP2, PLCH2, TNFRSF9, EFR3B, PCDHA10, GCC2, WBP4, ABCD1, VAV1, CHMP1B, MSRA, IPO13, HNRNPC, IQCC, PORCN, EVA1B, FAM8A1, MMP11, TFE3, FOXO4, PPARD, OPLAH, ERCC6

Decreased expression (856):
UBE2C, KIF14, PLK1, CDK1, STMN1, CCNB2, POLE2, CCNA2, PSRC1, MAD2L1, PCNA, CDC20, SUV39H1, KIF20A, DCK, MYBL2, TOP2A, BIRC5, MCM3, EZH2, NUSAP1, DLGAP5, KIF11, ASPM, GINS2,
FOXM1, PRC1, PARP2, KIF4A, CDC45, NEK2, PBK, KIF15, CDC25B, ASF1B, FANCI, NCAPG2, UBR7, MELK, CDK4, HMMR, HADH, HMGB2, TTK, DBF4, OIP5, PSMG1, YKT6, CENPA, VRK1,
CDCA8, SPC25, CDCA3, NCAPH, HJURP, TPX2, AURKA, PIMREG, C1QBP, BZW2, TACC3, NUP85, FBXO5, KIF23, POLA2, DEPDC1, RFC3, CENPU, CDKN3, TRAP1, CDT1, TRIP13, MCM5, ZWINT, TXNDC9,
LBR, MCM6, PARPBP, SKA1, NDC1, RACGAP1, CD320, PARP1, NDC80, AURKB, RPA3, CCNB1, RFC2, DTL, PSME1, PTTG1, RPIA, SMC4, SNRPA, SPDL1, CLN6, CEP55, NEIL3, KIF18A, CENPN,
ERCC6L, LRIG1, HAT1, MCM7, PAFAH1B3, MKI67, TIPIN, LMNB1, RAD51AP1, MCM10, ZWILCH, BRCA1, RPP25, CKS1B, FEN1, EXOSC8, MRPS2, CDC25C, CHEK1, CKS2, TIMM9, ANKRD10, CENPM, USP39, RBM14-RBM4,
HSPD1, TROAP, CHEK2, NT5DC2, LSM5, ITGB3BP, GEMIN2, SHCBP1, TRMT5, FBL, DNAJC9, SPAG5, DUT, NPM3, MYC, CENPE, LIPT1, OXA1L, PCLAF, FIRRM, USP1, SNRPE, CDC6, MPHOSPH9, PLSCR1,
TK1, KIF18B, CKAP2, HMGN2, CISD1, ATAD2, GINS1, UCHL5, DONSON, PRCP, POLD1, ZNF274, GNPDA1, PDSS1, PLK4, SLC25A10, SDHB, BORA, MTHFD1, HMGB1, RFC4, MRPL16, SDHAF3, PRMT1, NUP37,
NEMP1, STOML2, NUP205, RRM2, TFDP1, TDP1, CDC7, SNRPD2, BCS1L, RFC5, COQ3, FKBP5, HDAC2, SLC37A4, TP53RK, UQCR10, NUP93, TMPO, TSC22D3, LSM2, HOXA5, MIS18A, RPS5, DSN1, RUVBL2,
NCAPD3, BARD1, DHFR, RAB33B, SRSF2, DDB2, NUDT1, BUB1, TRIM28, BRIX1, FXN, ADISSP, UXT, ANAPC1, GPHN, POT1, CENPF, MRPL11, RAD51, TIMM8A, ISOC2, TMEM109, POLR3K, SNUPN, CASP8AP2,
GTPBP8, MSH2, POLE3, MRPS7, METTL4, NCAPD2, PAICS, CHAF1B, TSEN2, RMI1, UBE2S, SMNDC1, DTYMK, PUS1, NDUFB6, PSMB8, H2AX, IARS2, HSPB1, LSM3, CDC25A, XPO1, CLPX, FANCC, EXO1,
MCM4, LSM6, COQ2, NAT10, CHRNA5, WDHD1, COASY, CSK, GTSE1, GINS3, SNRNP25, ZDHHC6, PSME2, ARHGAP11A, DNMT1, PSIP1, NNT, ECT2, PCCB, NDUFS3, PSMG2, OSGEPL1, AUNIP, FRAT2, DNAJC15,
WDR12, PUS7L, NFKBIA, UBA2, NASP, KIFC1, RPL39L, ENOPH1, ABCE1, BLM, MYO19, PYGL, CYCS, IMPDH2, SLC2A4RG, PRPF4, NCAPG, RRM1, SUPT16H, CHAF1A, HNRNPF, ITGAE, SLC35F2, RPP30, REV1,
SUZ12, CDK2, SRMS, UNG, NOL8, MRPL46, TEX10, DARS2, ELP4, GEMIN4, TP53, KIF20B, CDCA4, TSPAN6, DEK, CENPS-CORT, SPTLC1, TMX1, POLD2, TEFM, BANF1, PRPF31, ACYP1, CCT6A, CCNG1,
MCRS1, NLE1, RUVBL1, GTF2A2, PTCD3, SARS2, ANP32E, NUP54, GRWD1, MRPS34, WDR74, SAE1, PCBD1, POLK, ACOD1, RAD54B, POLR1A, IPO4, MCMBP, ZFAND1, DNA2, UNC119B, CEP83, NFIL3, NOLC1,
PMPCA, ZMYM1, NOP16, TM2D3, TUBG1, CENPI, NIPSNAP2, TMEM38B, FAM216A, PDCD2, POLE, C2CD5, MRPS16, MRPL58, PAXIP1, HAUS7, HNRNPA2B1, CEP192, SNRPF, ZNF83, TATDN2, S100A4, DDX46, LSM7, ANP32B,
NUCKS1, FHL5, SLC1A3, TRA2B, ADRB2, PSMA2, MSH6, OXSM, PARP16, SEH1L, PTGES3, CAPN1, TGFBR2, MRTO4, TFAM, NUP155, NFYB, MRPL12, DSCC1, AGPAT5, RSU1, SESN1, RBL1, HACD3, HNRNPD,
YEATS4, GCFC2, SUMF2, PALB2, ARHGAP19, TMA16, TYMS, PXMP2, GFUS, UBXN8, ZNHIT3, SIGMAR1, DFFB, PGAM4, PRMT5, DNM1L, CAPRIN1, CPNE3, FABP5, SNRPG, RBMX, KIAA0586, TCERG1, H2AZ1, ZNF106,
SRSF3, COX16, OXCT1, SAP30, ENTR1, FANCG, THEM6, TIMM23, RESF1, SNRPB, PPP1R8, TSPAN3, BTBD2, NME1, MAP2K5, RALY, TCF21, SMIM8, TMSB10, TCOF1, RASA4B, TAF5, EIF4A3, TMEM126B, IFRD2,
SRSF7, MRPL35, NUP43, TMEM267, RAN, ELOVL2, TUBGCP4, NUDT21, GPN3, CBX3, NXT1, SPPL2A, MBIP, MRPS17, CDC23, SYPL1, SMARCD2, TBP, ERAP2, DDIT4, SKIC8, EMC8, APPL1, SEPTIN7, GAR1,
NHP2, KANSL1, PNRC2, ATP5F1A, GTF2H4, HPRT1, DPH2, ATG5, AHCY, CCP110, PFAS, AIMP1, GPSM2, CENPX, ELAVL1, SLC27A5, POLR1G, SNX5, PPIH, GLOD4, SSRP1, HSPE1, INTS14, PMS1, NCBP1,
CENPC, ATAD5, STARD7, CS, POLA1, MNS1, IPO5, SAC3D1, CCNB1IP1, EXOSC9, HNRNPDL, GCSH, DLAT, CCT4, DDX50, CYREN, EIF3K, ILF2, THAP11, THYN1, PTPN9, SOCS5, CRYZ, ZNF22, STIL,
SPG21, HMG20A, DPYD, MAP3K6, CAPN15, NMD3, CPAP, KPNA2, ARL6IP1, ORC6, TEX30, CSE1L, AKR7A2, ANAPC15, EML4, HMGN4, MED21, SLC25A40, SRSF10, MRPL42, VBP1, ATP5MC3, ARHGDIB, MRFAP1L1, DDX54,
RRS1, CCNC, NOC3L, MRPL39, FBXO17, ANP32A, NSMCE4A, CCT7, GMNN, CEP43, MAP3K4, POLR2K, LRP5, PA2G4, APEX1, NUP133, FASTKD3, MATR3, SF3A3, TMEM243, KCNA3, KIF22, FZD4, SNRPA1, PPP1CC,
HNRNPM, ARMCX5, HAUS4, CBLL1, SMYD5, MCM9, ARID4A, CSPG5, DET1, MFN2, KNTC1, RPS6KA4, INPP5F, H1-10, MRPS27, EXOSC5, CA9, UBP1, TMEM100, CCDC85B, ATP5MC1, THG1L, NIP7, CDKN2C, RCAN2,
SLC43A3, POP5, TIMM13, BCLAF1, SSBP1, SEPTIN9, FASTKD1, ZNF207, TUBA1B, DCHS2, BOLA1, KYAT1, PPP2R1A, ERH, NUP160, MDC1, MED28, TARBP1, FKTN, MCUB, NME4, PUM3, ADNP2, PDCD10, INTS13,
LHX6, SERPINF1, DEPTOR, SLC25A5, REXO5, TIMELESS, KDELR1, LRRC40, CTDNEP1, NELFCD, FAM111A, PPM1G, ESPL1, ASDURF, MNAT1, E2F1, GALNT14, IMP4, ADSL, CDC42EP4, MLC1, LETMD1, CACYBP, ENG, DCP2,
PSMC3IP, RPS6KA1, ASCC3, GLDC, NMI, OTUD3, COA1, BICD2, THUMPD2, UBIAD1, FN3KRP, DDX28, TOP2B, NUP42, UQCRFS1, PPP1CA, FAT2, HMGN1, DCLRE1A, DCPS, MERTK, EBNA1BP2, LINS1, TNNC1, CDK7,
IGFBP4, FRG1, ACTR6, PNN, LANCL2, MECR, POLR2D, AP1AR, USP19, CCT3, MRPL3, UBAC1, KANK1, DEXI, UBE2M, THOC1, CBX5, ERI2, EIF4E, RNPS1, MDH1, HOXC6, ANKRD49, TMX2, PHF2,
NELFB, IPO7, RWDD2B, RAB27A, PSME3, IFITM3, MGP, TRAPPC2L, FBXL4, TMEM33, ELP5, TIMM10, IFT52, SMYD2, PYDC1, APIP, EED, NOC2L, AQP1, THAP10, COMMD4, EXOSC10, RAB5C, HNRNPR, TOPORS,
HIP1, NLRP2B, PAQR4, PSMD5, TWNK, BID, CCT5, ATP5F1D, ZNF813, CPSF6, NPM1, HSF2, KAT5, RAD51C, NUP62, LOC128966622, UTP20, BCKDHB, PRKAG2, DDX11, LSM4, SP3, EAPP, ERAL1, RNASEH2B,
ACTL6A, NUP107, BNIP2, HNRNPA3, APEH, PIGN, RIDA, YWHAH, TCTN1, NOAZFP, TIA1, ASF1A, CEP76, FKBP3, CCNF, FIS1, IPO9, ATP5PO, SF3A2, ADH5, IMMT, CCNE2, OSGEP, SRSF1, THAP1,
PLEKHF2, NAE1, YAF2, POP7, RRP9, CYP2R1, ZSCAN5A, XRCC6, TOMM22, CCDC59, MAT2B, DCPH1, ALG6, SKI, PPA2, UFSP2, PRRC2A, FANCA, METTL18, HAUS3, E2F8, HIRIP3, CETN3, NIF3L1, DEAF1,
DDX39A, SNRPD3, B4GAT1, RPRD1A, MTG1, PALS2, EIF3B, PPP1R14B, SMPD4, AXIN1, MCAT, QTRT1, DUS4L, GGCT, HSPA8, CTNNAL1, RPL26L1, DCAF17, HSPA14, MMS19, COPS4, GYS1, CNNM3, PPP2R3C, CUTC,
CAMKMT, NUDT15, BLMH, AKAP7, TCEAL4, SNRNP40, MOCS2, WRAP53, TSPAN12, SIVA1, ATG3, MYCBP, PTMA, PTPN2, NOL11, PCBP1, NUFIP1, MORC3, MRPL49, NUP62CL, CRY1, SPON1, COQ8A, KDM1A, ZBTB16,
ZBTB24, SMCHD1, SF3B5, RCC1L, ATP13A3, PARVB

Gene set: CRCGN015_MCF10A.TP53.M_24H:M08
norethynodrel 33.43 um perturbation at 24 h in MCF10A.TP53.M (Carcinogenome)
